Gene list: CID-2745687
Species: Homo sapiens
Database: Harmonizome dataset DeepCoverMOA Drug Mechanisms of Action
Link: https://pubchem.ncbi.nlm.nih.gov/compound/9581011
Set type: drug perturbation
Association: gene-small molecule associations by differential expression of gene following small molecule perturbation
Measurement: protein expression by mass spectrometry

High expression (100):
- KMT2B (lysine methyltransferase 2B)
- FAM89A (family with sequence similarity 89 member A)
- ADCY10 (adenylate cyclase 10)
- NR1D2 (nuclear receptor subfamily 1 group D member 2)
- GVINP1 (GTPase, very large interferon inducible pseudogene 1)
- ALK (ALK receptor tyrosine kinase)
- ABCA13 (ATP binding cassette subfamily A member 13)
- MIB2 (MIB E3 ubiquitin protein ligase 2)
- PHLPP1 (PH domain and leucine rich repeat protein phosphatase 1)
- KLHDC3 (kelch domain containing 3)
- SEMA3A (semaphorin 3A)
- IQCJ-SCHIP1 (IQCJ-SCHIP1 readthrough)
- USP19 (ubiquitin specific peptidase 19)
- TRMO (tRNA methyltransferase O)
- ELFN1 (extracellular leucine rich repeat and fibronectin type III domain containing 1)
- DNAJC14 (DnaJ heat shock protein family (Hsp40) member C14)
- PITX1 (paired like homeodomain 1)
- NRIP1 (nuclear receptor interacting protein 1)
- HHEX (hematopoietically expressed homeobox)
- SPATA2 (spermatogenesis associated 2)
- ZNF286B (zinc finger protein 286B (pseudogene))
- INO80D (INO80 complex subunit D)
- CYP24A1 (cytochrome P450 family 24 subfamily A member 1)
- IFFO2 (intermediate filament family orphan 2)
- ABHD2 (abhydrolase domain containing 2, acylglycerol lipase)
- RBPJL (recombination signal binding protein for immunoglobulin kappa J region like)
- TMEM41B (transmembrane protein 41B)
- ZNF430 (zinc finger protein 430)
- IQCE (IQ motif containing E)
- SP140 (SP140 nuclear body protein)
- GALNT10 (polypeptide N-acetylgalactosaminyltransferase 10)
- MINDY2 (MINDY lysine 48 deubiquitinase 2)
- ELOF1 (elongation factor 1)
- BTG3 (BTG anti-proliferation factor 3)
- ZCCHC14 (zinc finger CCHC-type containing 14)
- CRCP (CGRP receptor component)
- MARCHF7 (membrane associated ring-CH-type finger 7)
- GPRC5B (G protein-coupled receptor class C group 5 member B)
- SETDB2 (SET domain bifurcated histone lysine methyltransferase 2)
- PEA15 (proliferation and apoptosis adaptor protein 15)
- TRAIP (TRAF interacting protein)
- PRKRIP1 (PRKR interacting protein 1)
- SNX21 (sorting nexin family member 21)
- SPIN2B (spindlin family member 2B)
- MAP3K11 (mitogen-activated protein kinase kinase kinase 11)
- CUTA (cutA divalent cation tolerance homolog)
- GCNT1 (glucosaminyl (N-acetyl) transferase 1)
- BRD7 (bromodomain containing 7)
- BRD3 (bromodomain containing 3)
- ZMAT3 (zinc finger matrin-type 3)
- RASSF3 (Ras association domain family member 3)
- VCF1 (VCP nuclear cofactor family member 1)
- CDC25A (cell division cycle 25A)
- UVRAG (UV radiation resistance associated)
- THEMIS2 (thymocyte selection associated family member 2)
- ZC3H12C (zinc finger CCCH-type containing 12C)
- FBF1 (Fas binding factor 1)
- RELCH (RAB11 binding and LisH domain, coiled-coil and HEAT repeat containing)
- PTTG1IP (PTTG1 interacting protein)
- ZNF367 (zinc finger protein 367)
- ZNF92 (zinc finger protein 92)
- TNFRSF12A (TNF receptor superfamily member 12A)
- NLRX1 (NLR family member X1)
- TSPOAP1 (TSPO associated protein 1)
- CERS4 (ceramide synthase 4)
- HYLS1 (HYLS1 centriolar and ciliogenesis associated)
- RFX7 (regulatory factor X7)
- TOB2 (transducer of ERBB2, 2)
- PRELID3B (PRELI domain containing 3B)
- EVI5L (ecotropic viral integration site 5 like)
- SHC4 (SHC adaptor protein 4)
- NR2C1 (nuclear receptor subfamily 2 group C member 1)
- TSPYL2 (TSPY like 2)
- ATF6B (activating transcription factor 6 beta)
- PPM1L (protein phosphatase, Mg2+/Mn2+ dependent 1L)
- CCDC18 (coiled-coil domain containing 18)
- TTLL4 (tubulin tyrosine ligase like 4)
- IQCB1 (IQ motif containing B1)
- PIAS3 (protein inhibitor of activated STAT 3)
- BMPR1A (bone morphogenetic protein receptor type 1A)
- IFT52 (intraflagellar transport 52)
- TTC7A (tetratricopeptide repeat domain 7A)
- ENO1 (enolase 1)
- HEXIM2 (HEXIM P-TEFb complex subunit 2)
- ETV5 (ETS variant transcription factor 5)
- VDR (vitamin D receptor)
- DUS4L (dihydrouridine synthase 4 like)
- SREBF1 (sterol regulatory element binding transcription factor 1)
- LDB1 (LIM domain binding 1)
- ZFAND3 (zinc finger AN1-type containing 3)
- IFNGR1 (interferon gamma receptor 1)
- ZFHX2 (zinc finger homeobox 2)
- FAM185A (family with sequence similarity 185 member A)
- CNTROB (centrobin, centriole duplication and spindle assembly protein)
- PTPN18 (protein tyrosine phosphatase non-receptor type 18)
- GNB5 (G protein subunit beta 5)
- MUS81 (MUS81 structure-specific endonuclease subunit)
- CCAR2 (cell cycle and apoptosis regulator 2)
- GREB1 (growth regulating estrogen receptor binding 1)
- DCLRE1A (DNA cross-link repair 1A)

Low expression (100):
SGSH, SMCR8, CRIM1, PAQR7, RNF4, ADAM22, SLC44A2, TLE5, PCBD1, TSPAN5, PCSK9, AGAP1, TBX3, TMEM222, FDFT1, PCBD2, NNT, EFCAB14, FNIP1, PHLDA3, IGFBP5, SYNJ1, PMF1, SDHAF4, SLC35C1,
ADM, CCDC110, SLC35A3, NFKBIL1, TFAP2A, ARG2, MPV17, PIK3AP1, PDGFA, ZNF57, BBS1, FBXL3, RAC3, PPP1R14B, ZNF564, MALRD1, SLC4A11, TMEM179B, NOL3, PPCDC, ERBB3, GALNT5, PLSCR3, ADIRF, TACSTD2,
ALDH1A3, TM7SF2, MAP2K5, KIAA0753, CLN8, SMARCC2, TATDN2, HEXD, ZNF845, ADGRF1, B3GNT3, MYNN, CNST, POLH, CCDC90B, WSB1, CCDC158, AZGP1, ATXN3, C1orf52, ZBED4, PLD6, TAF10, TMEM14C, OSCP1,
TCIRG1, C2CD2, MYBL1, TMEM263, RAB27B, STMN2, SYBU, DPY30, STK36, MSRB2, FADS1, FITM2, MED31, TEC, C8orf76, TNNC2, PLEKHA8, MPHOSPH9, TSPAN31, SLC61A1, FBXO42, PPM1H, APOL2, CACNA2D2, ARAP2
